Organism: Homo sapiens
Source: Harmonizome dataset CMAP Signatures of Differentially Expressed Genes for Small Molecules
Set type: small molecule perturbation
Association: gene-small molecule associations by differential expression of gene following small molecule perturbation
Measurement: gene expression by microarray

Increased expression (100):
CDKL3, FKBP10, CFAP410, RPL35A, SH3BP2, NIPSNAP2, MAP4, STX1A, LAMC2, MTNAP1, HADHA, RCN3, PCGF2, TPD52, PPP6R2, GAD1, CLN3, BAX, IFI27, PC, ACVR1B, RECQL5, PVT1, APBB2, NOS1,
H2AX, CD22, FBXO38, MTA1, ZNF76, CNR2, COBLL1, MAP7D3, ZBTB48, SOCS1, NMT1, FUS, GLYR1, IL4R, MEAK7, ZNF862, NCBP1, RASSF8, TAGLN, APBB3, PEX26, MSI1, RAD50, ABCF2, ERMAP,
CUL2, EHD2, BAZ1B, POT1, HERC6, MDM2, PP14571, ADCY6, RUNX1, CTNS, FRK, LRP5L, METTL16, MRM1, ZNF609, PDLIM7, SLC9A1, SEMA3F, MAP3K14, B4GALT6, DCAF13, IDI2-AS1, S100A8, TRIM25, IFITM1,
IL17RA, PIGL, TRAK1, ZNF552, MAPKAPK2, ZNF589, ARHGDIB, PDIA4, IFT25, CD47, NAV2, SOX4, FGFR1, RPL13P5, FLII, IFI6, NEAT1, SOCS2, TTLL3, GNAT2, RGS19, PIP5K1A, NUFIP1, SND1-IT1, LRRC61

Decreased expression (99):
- DET1 (DET1 partner of COP1 E3 ubiquitin ligase)
- MXD3 (MAX dimerization protein 3)
- ERCC4 (ERCC excision repair 4, endonuclease catalytic subunit)
- TRAIP (TRAF interacting protein)
- SKIL (SKI like proto-oncogene)
- TWSG1 (twisted gastrulation BMP signaling modulator 1)
- CDK20 (cyclin dependent kinase 20)
- SLC25A23 (solute carrier family 25 member 23)
- SSBP3 (single stranded DNA binding protein 3)
- AXIN1 (axin 1)
- INF2 (inverted formin 2)
- FANCC (FA complementation group C)
- GTF2H3 (general transcription factor IIH subunit 3)
- MRPL44 (mitochondrial ribosomal protein L44)
- CUL9 (cullin 9)
- INPP5A (inositol polyphosphate-5-phosphatase A)
- RAD54L2 (RAD54 like 2)
- TAOK1 (TAO kinase 1)
- NECTIN3 (nectin cell adhesion molecule 3)
- MICALL2 (MICAL like 2)
- MPI (mannose phosphate isomerase)
- PPAN (peter pan homolog)
- ZNF639 (zinc finger protein 639)
- CLDN4 (claudin 4)
- PYGB (glycogen phosphorylase B)
- ZNF254 (zinc finger protein 254)
- MITF (melanocyte inducing transcription factor)
- SIRAL2 (SIR2 antiphage like 2)
- ZNF768 (zinc finger protein 768)
- FBXO34 (F-box protein 34)
- CA5BP1 (carbonic anhydrase 5B pseudogene 1)
- WDR91 (WD repeat domain 91)
- LRFN3 (leucine rich repeat and fibronectin type III domain containing 3)
- NDE1 (nudE neurodevelopment protein 1)
- TIMM50 (translocase of inner mitochondrial membrane 50)
- ALG12 (ALG12 alpha-1,6-mannosyltransferase)
- EIF4ENIF1 (eukaryotic translation initiation factor 4E nuclear import factor 1)
- PLCB3 (phospholipase C beta 3)
- AKAP12 (A-kinase anchoring protein 12)
- FBRS (fibrosin)
- GUSBP3 (GUSB pseudogene 3)
- BTF3P11 (basic transcription factor 3 pseudogene 11)
- GINS4 (GINS complex subunit 4)
- SETD1A (SET domain containing 1A, histone lysine methyltransferase)
- BRPF1 (bromodomain and PHD finger containing 1)
- RIBC2 (RIB43A domain with coiled-coils 2)
- LYPLA2P1 (LYPLA2 pseudogene 1)
- MTMR6 (myotubularin related protein 6)
- GUCY1B2 (guanylate cyclase 1 soluble subunit beta 2 (pseudogene))
- GID4 (GID complex subunit 4 homolog)
- H2BC17 (H2B clustered histone 17)
- RSPH14 (radial spoke head 14 homolog)
- CEP97 (centrosomal protein 97)
- ECHDC3 (enoyl-CoA hydratase domain containing 3)
- THBS3 (thrombospondin 3)
- GTPBP2 (GTP binding protein 2)
- LOC100287590
- PARPBP (PARP1 binding protein)
- FHOD1 (formin homology 2 domain containing 1)
- BRAF (B-Raf proto-oncogene, serine/threonine kinase)
- FASTKD5 (FASTK mitochondrial RNA regulator 5)
- GRWD1 (glutamate rich WD repeat containing 1)
- PLEKHB1 (pleckstrin homology domain containing B1)
- DCAF10 (DDB1 and CUL4 associated factor 10)
- PCSK7 (proprotein convertase subtilisin/kexin type 7)
- NPIPB3 (nuclear pore complex interacting protein family member B3)
- DGKD (diacylglycerol kinase delta)
- TLN1 (talin 1)
- TRIM16 (tripartite motif containing 16)
- FAM222B (family with sequence similarity 222 member B)
- ATP8B1 (ATPase phospholipid transporting 8B1)
- NABP2 (nucleic acid binding protein 2)
- IRAK4 (interleukin 1 receptor associated kinase 4)
- PYCR3 (pyrroline-5-carboxylate reductase 3)
- CABYR (calcium binding tyrosine phosphorylation regulated)
- PCDHA9 (protocadherin alpha 9)
- TTBK2 (tau tubulin kinase 2)
- RNF123 (ring finger protein 123)
- SUZ12P1 (SUZ12 pseudogene 1)
- ZNF696 (zinc finger protein 696)
- NPFFR1 (neuropeptide FF receptor 1)
- CNGB3 (cyclic nucleotide gated channel subunit beta 3)
- MAPKBP1 (mitogen-activated protein kinase binding protein 1)
- ZNF212 (zinc finger protein 212)
- HP1BP3 (heterochromatin protein 1 binding protein 3)
- CAPG (capping actin protein, gelsolin like)
- HNRNPA3P1 (heterogeneous nuclear ribonucleoprotein A3 pseudogene 1)
- JADE3 (jade family PHD finger 3)
- ABHD18 (abhydrolase domain containing 18)
- RAB3IL1 (RAB3A interacting protein like 1)
- ZNF134 (zinc finger protein 134)
- ZNF652 (zinc finger protein 652)
- CORO2A (coronin 2A)
- BMAL2 (basic helix-loop-helix ARNT like 2)
- SLC67A1 (solute carrier family 67 member 1)
- MBOAT2 (membrane bound glycerophospholipid O-acyltransferase 2)
- CPPED1 (calcineurin like phosphoesterase domain containing 1)
- PLEKHO1 (pleckstrin homology domain containing O1)
- DCUN1D2 (defective in cullin neddylation 1 domain containing 2)

Gene set: xamoterol-5363
